Organism: Homo sapiens
Source: Harmonizome dataset LINCS L1000 CMAP CRISPR Knockout Consensus Signatures
Set type: gene perturbation
Association: gene-gene associations by differential expression of gene A following perturbation of gene B
Measurement: gene expression by L1000 assay

Increased expression (250):
S100A8, EIF1AY, S100A7, KDM5D, GCH1, S100A9, BCHE, LGALS13, PI3, FABP4, SLC25A46, SLC26A2, PCNA, SLPI, KRT13, POLE2, MPO, ID4, EAF2, DDX3Y, TYRP1, PBX1, CEACAM1, KLHL23, CLIC3,
HOPX, PRKAR2B, STON1, NR2F1, RPS4Y1, PMP2, PCK1, TSPAN12, USP9Y, PTGER3, MATN2, RFC5, TFRC, MYCN, AK4, CLEC11A, ABHD6, PEG3, CYTL1, FERMT1, NTS, GAL, HNRNPL, SLC14A1, OLFM1,
C7, MEIS1, MSMO1, BAG2, FCGBP, ALDH3A2, S100A2, RCAN1, SLC15A2, EFEMP1, RRM2, CCNA2, MREG, HAMP, PSMD10, CLGN, DDX11, PKP2, LEPR, CSRP3, LMNB1, ZBED8, SORL1, MCM6, CENPU,
MYB, MT1F, LXN, PECR, ASCL1, SPRR1B, GUCY2C, SERPINB3, PLP1, THAP12, SLC4A4, ITM2C, SORD, HERC5, TSPAN13, SATB2, H1-2, SPRR3, WFDC1, ADGRL3, KRT15, SPRR1A, KLK11, IL33, ALDH6A1,
EYA2, TCF21, GPM6A, PCOLCE2, LSM1, TIMP4, LY6D, SELENOT, HS3ST1, IARS2, ADA, CD59, DCHS1, SINHCAF, CLCA4, KANK2, TEX30, DIRAS3, GINS1, GINS2, GLTP, SCEL, RELN, PITX1, KLK6,
CDK14, UNC119B, HMGN4, CCL5, MT1H, IGFBP5, TMEM100, DMXL1, LINC00623, HILPDA, IL1RAP, ADD3, SPRR2B, CRIPT, PRKAG2, ALDH1A3, WT1, PELI2, FASN, MT1G, CAB39, RHCG, PIP5K1B, CSPG5, PAK1IP1,
PPAT, MTERF3, LRIG1, CYP3A4, MT2A, SNCAIP, PLPBP, PANK3, PRKD1, GLDC, CST6, LTF, QRSL1, DSP, DCK, UBE2N, DMTF1, PXMP2, CLU, NUSAP1, SCNN1A, PTPRZ1, ZNF184, STEAP1, PCYOX1L,
MGAT2, ERLIN2, ARPC5, MBOAT2, FGFR3, MIS12, GALNT10, KRT23, SOX13, HMGB2, CHST11, MARCKSL1, CSTA, DHFR, TKTL1, FABP1, ADAMDEC1, MT1X, IFIT1, ISOC1, MFF, CYB5R4, ANXA1, SMC6, ENPP4,
PODXL, AP3M2, ARID4A, IFIT5, FABP7, STAT1, UPK1B, COL4A5, NAP1L2, ARHGEF3, DSCC1, PTTG1, DONSON, SMYD2, WDR26, EDN3, SMAD6, HSPA12A, ACTA2, ALDH5A1, NCAM1, CALB2, KLK8, OLIG2, PAXBP1,
RHOBTB1, MMP16, METTL18, MT1HL1, ZNF415, GEMIN2, CD69, ATG5, SLC23A2, CENPF, CHEK1, MLPH, SLC27A2, PDZRN3, CLIC5, NSG1, BAALC, PEX6, TRAF3, GCA, SERPINE2, MRPS10, BST2, DLEU1, NELL2

Decreased expression (249):
HSPA1A, TGFBI, SIRT3, LSM5, XIC, SERPINA1, HLA-DQA1, SPINK1, H1-0, OXA1L, RNASE1, AKR1C1, SMC1A, TCN1, SNX7, CIAPIN1, C4BPA, S100A10, MBOAT7, CADM1, AKR1C2, DHDDS, MET, AKR1C3, HSPA6,
YTHDF1, ALDH1A1, HLA-DPA1, GSTP1, PPFIBP2, QPCT, PLAAT3, RFX5, DYNLL1, PMM2, STAT6, HOXC6, AGR2, PXDC1, GNAO1, FIS1, PLEKHA5, RNF128, NNMT, ZNF160, PELI1, MMP7, CHAC1, CTSE, RABAC1,
ATP8B1, ALDH2, DAB2, NAPA, GPNMB, TPPP3, NR4A1, DAPK1, DSE, TM4SF1, MAEA, LGALS1, PLS3, PPP1R3C, SPON2, ITGA6, ZW10, TFPI2, RNH1, DDX21, ARSL, CYB5R2, BIN1, TRIP6, MS4A6A,
MVP, ENPP2, UBE3C, WDR45, TNFRSF21, SLC7A11, DNAJB6, TNNC1, PDLIM4, TCF7, PRKAR1A, BAG3, PGGHG, HLA-DMB, PHLDA2, CD93, ICAM2, SLC25A6, SPATA20, SLC7A5, CARD10, HSPH1, PYCARD, SOX9, AXL,
AK1, TMC5, HMOX1, MFAP2, GRN, REG1A, TTC39A, GAS6, VPS35L, VGLL4, CTBP2, PON2, SLCO3A1, MLLT11, IFRD2, G0S2, DDR2, KCTD12, RGS3, RGS4, CD55, CD14, RGS1, UBB, CES1,
GAREM1, SLC34A2, ANKRD11, SFRP4, U2AF2, RTN4, JMJD6, ENAH, MCOLN1, SLC35G2, PCOLCE, MTUS1, VPS13C, UCKL1, TOB2, CLPX, PLBD1, DNAJC15, PIN1, COL4A2, CYTH4, GPX1, TYROBP, C1orf54, ADCY1,
KIAA0930, SFTPC, CD1C, TUFM, CLEC4A, RPS17, DYNC1LI2, DDX42, HMOX2, NIT1, IL6R, CLTA, NID1, A2M, CCL18, SARAF, HSPB1, EIF1AX, DEPP1, ERGIC3, FILIP1L, WIPI2, RAP1GAP, SFTPD, PER2,
DNAJB1, CILP, SPINK4, SLC3A2, SLC67A1, NUDC, BFAR, NEFM, ADM, GSN, GRHPR, HAUS2, TPM2, CCL13, PSAP, FBXW12, SFTPB, SGSH, CCP110, WDR13, RGS5, TRIB3, ZFAND6, SPOCK1, PHACTR2,
FBXO2, RAB11FIP5, TNFRSF10B, ATP5F1D, ZBTB43, RAB32, R3HDM4, DDAH1, RBPMS, CLCN4, COPS7A, LTBR, ZBTB38, HOXD1, CCN2, C1QB, TLE4, TNFRSF12A, COL6A3, KRT18, BID, RTN1, LMNA, RABEP2, BAG1,
NKX2-1, DKK3, CRYAB, AVPI1, PDZK1IP1, CST3, GABRP, PLD3, ATP6V0A1, ATF5, SUN1, RAB40B, AP2A2, NPC2, FRY, NADK, TEX10, HLA-DRB6, CDC37, SLC7A7, UTP14A, FBLN2, IDO1, PRRC2C

Gene list: B2M
beta-2-microglobulin. This gene encodes a serum protein found in association with the major histocompatibility complex (MHC) class I heavy chain on the surface of nearly all nucleated cells. The protein has a predominantly beta-pleated sheet structure that can form amyloid fibrils in some pathological conditions. The encoded antimicrobial protein displays antibacterial activity in amniotic fluid. A mutation in this gene has been shown to result in hypercatabolic hypoproteinemia.[provided by RefSeq, Aug 2014] (NCBI Entrez Gene Database, 567)
Link: https://ncbi.nlm.nih.gov/gene/567
